Organism: Mus musculus (genes given as human orthologs)
Source: Harmonizome dataset RummaGEO Gene Perturbation Signatures
Set type: gene perturbation
Association: gene-gene perturbation associations by differential expression of genes across RNA-seq samples from NCBI GEO
Measurement: gene expression by RNA-seq

Increased expression (48):
AASDHPPT ACTG1 AHCYL2 AREG ARL5B ARMC6 CIART CNN1 COQ10B CREB5 CSRNP1 DDX3X DUSP8 ECM2 EIF4E FAR1 FHL2 GABRP HJURP HNRNPH1 INTS10 IRS2 KDM5C KLF6 LRRC63
MAFF MAFK MBD1 MKKS MOV10L1 MPP3 NAA16 PPP1R9A RASGEF1B RIOK3 S1PR1 SIK1 SIX4 SLC17A7 SLC38A2 SLC4A5 SNRNP48 SPP1 SRPK1 THBS1 TMEM181 TRA2A UHMK1

Decreased expression (51):
SAP30BP, TGFB2, ZNF503, ZNF703, SOX12, RFESD, B3GNT3, SQSTM1, CNIH2, SIDT2, C3orf80, TBX2, RNF40, HOXA4, DOCK2, LZTS2, PGAP2, GRIN2C, DOK1, APOE, AGTRAP, CDK19, ATP13A1, USF2, LPAR2,
TOR3A, CALCOCO1, SEPTIN4, FBXO10, METTL6, FAM110D, MMP14, DACT3, DCTN2, IDE, MYO7A, APLNR, TMEM221, MRPL48, GLB1L2, MMP11, KISS1, GPR157, MCRS1, SLC27A6, ZNF687, SLC35H1, EML3, C1orf198, FGFBP3,
SNN

Gene set: GSE211744_7_v_4_gdf15_mouse
kl wt male oxygen strain c57bl6 lung age pnd 21 mixed hyperoxia sex vs kl ko female roomair strain c57bl6 lung age pnd 21 mixed gdf15 knockdown room air sex (RummaGEO, )
Study: GSE211744
Link: https://rummageo.com/term-search?q=GSE211744
